Set: PRKCA KO MOUSE GSE3915 SAMPLE 327
Species: Mus musculus
Database: KEA3, kinase perturbations GEO library
Content: genes that change after a single kinase is perturbed (GEO study)

Genes (315):
Cfap298 1200015M12Rik 2210016L21Rik 3930401B19Rik Abcg2 Abracl Actb Actn4 Actr2 Actr3 Adad1 Agr2 Aldh7a1 Apoe Atp6ap2 Bax BC024137 Bcl2l15 Bgn Birc5 Bsnd C1qa C1qb C1qbp Ca4
Calm1 Canx Capza2 Ca9 Casp8 Ccdc92 Ccl21a Cct2 Cct3 Cct4 Cd24a Cdh1 Cdkn1a Ceacam1 Cers2 Chchd10 Cilp2 Clps Clta Cmas Coro2a Cox5a Cps1 Csde1 Ctsc
Ctss Cycs Cyth3 D7Ertd59e Dbi Dcn Ddost Ddx39a Ddx39b Ddx3x Defa29 Defa-rs10 Defa-rs12 Defa24 Defa4 Defa5 Dgka Dhx15 Dnajb11 Dstn Dynll1 E230006M18Rik Ecm1 Eef1b2 Efhd2
Egln3 Eif1 Eif2s2 Eif3e Eif3f Eif3i Eif5 Elovl1 Erdr1x Erh Exosc4 Ezr Fabp4 Fam3b Farsa Fbl Foxg1 Gale Gbp4 Gdpd1 Gdpd3 Glis1 Glo1 Gm10221 Rps18-ps6
Gm10269 Gm10335 Gm10923 Gm11847 Gm12191 Gm13430 GM19420 Gm19579 GM20253 Gm2710 Gm3150 Gm5526 Gm5805 Gm8225 Gnai3 Gpd2 Gpr3 Gpx2 Gpx3 Grn Gsn Gsr Gucy2e H2-Q7 H2az1
Hba-a2 Hbb-b1 Hdgf Hmgb1 Hmgcs1 Hmgn1 Hmgn2-ps1 Hnrnpa3 Hnrnpd Hnrnph1 Hs3st3a1 Hsd17b12 Hsp90aa1 Hsp90ab1 Hsp90b1 Hspa5 Hspd1 Ifitm2 Ifitm3 Ighg Ighg1 Igkv15-103 Igkv19-93 Igkv4-55 Igkv6-14
Igkv6-20 Igkv8-30 Il17rc Il18 Iqgap2 Itln1 Jchain Kcnn1 Klk7 Krt18 Krt19 Krt8 Krtcap2 Lce1h Lgals3 Lgals6 LOC100044627 LOC433053 LOC630855 Lsm4 Macroh2a1 Mak Mal2 Malat1 Manf
Map2 Mapk13 Marcks Mat2a Mbnl1 Mgat4b Mgat4c Mgst1 Mif Mmp7 Mpeg1 Mptx1 Mrfap1 Ms4a8a Myo1d Nars1 Ndufc1 Nfkbiz Nhsl2 Nkx2-9 Nme1 Nme2 Nol12 Nop10 Nupr1
Nutf2 Odc1 Oxct1 Pabpn1 Parm1 Pccb Pdia3 Pi4k2b Pign Pigr Plpp3 Pmp22 Pnliprp2 Pof1b Por Ppib Ppp1ca Ppp1cb Ppp4c Prdx1 Prdx4 Prss30 Prss32 Psap Psca
Psma3 Psmb4 Psme3ip1 Ptma Rag1 Ran Rbbp7 Reg3b Rnasel Rpl11 Rpl13a Rpl14 Rpl23a Rpl27 Rpl35 Rpl36 Rpl36al Rpl39 Rpn1 Rps11 Rps12 Rps13 Rps15a Rps2 Rps21
Rps24 Rps26 Rps27a Rps27l Rps27rt Rps8 Rpsa S100a10 S100a11 Sat1 Sec11c Sec61b Sec61g Sem1 Serpina3g Serpinb1a Serping1 Sesn3 Set Skp1 Slc10a2 Slc13a1 Slc39a1 Slc44a4 Slc51a
Slc52a3 Slc5a8 Slc6a13 Snrpb Snrpd1 Snrpd2 Snrpe Snx17 Spcs3 Spink4 Sprr2f Sprr2j-ps Sprr2k Sqle Srp54a Suox Tax1bp3 Tmem120b Tmem147 Tmem176a Tmem176b Tmem54 Tmigd1 Tmsb4x Tnfrsf12a
Tomm20 Tomm5 Tuba1a Tuba1b Tuba4a Twist2 Txnip U2af1 Upp1 Utf1 Vcp Xbp1 Ybx3 Ywhaz Zmynd10
